Set: CPC018 MCF7 6H-ssr 69071-10.0
Species: Homo sapiens
Database: Enrichr library LINCS L1000 Chem Pert
Set type: genes differentially expressed after treatment with a drug or compound
Resource: https://clue.io/

Up-regulated or higher (121):
- AASS (aminoadipate-semialdehyde synthase)
- ABCA1 (ATP binding cassette subfamily A member 1)
- ABCA5 (ATP binding cassette subfamily A member 5)
- ACSBG1 (acyl-CoA synthetase bubblegum family member 1)
- ADCYAP1 (adenylate cyclase activating polypeptide 1)
- AKR1B1 (aldo-keto reductase family 1 member B)
- ALDOB (aldolase, fructose-bisphosphate B)
- AMACR (alpha-methylacyl-CoA racemase)
- AMT (aminomethyltransferase)
- AMZ2 (archaelysin family metallopeptidase 2)
- ANKRA2 (ankyrin repeat family A member 2)
- ANKRD12 (ankyrin repeat domain 12)
- APEH (acylaminoacyl-peptide hydrolase)
- APOH (apolipoprotein H)
- APOL1 (apolipoprotein L1)
- APPBP2 (amyloid beta precursor protein binding protein 2)
- ARHGAP25 (Rho GTPase activating protein 25)
- ARHGEF3 (Rho guanine nucleotide exchange factor 3)
- ARHGEF6 (Rac/Cdc42 guanine nucleotide exchange factor 6)
- ASPN (asporin)
- ATN1 (atrophin 1)
- ATP11A (ATPase phospholipid transporting 11A)
- ATP6V1C1 (ATPase H+ transporting V1 subunit C1)
- AURKA (aurora kinase A)
- BCL2L10 (BCL2 like 10)
- BCLAF1 (BCL2 associated transcription factor 1)
- BDKRB2 (bradykinin receptor B2)
- BHLHE40 (basic helix-loop-helix family member e40)
- CA4 (carbonic anhydrase 4)
- CACYBP (calcyclin binding protein)
- CAPG (capping actin protein, gelsolin like)
- CARMIL1 (capping protein regulator and myosin 1 linker 1)
- CASKIN2 (CASK interacting protein 2)
- CAT (catalase)
- CCDC22 (CCC complex scaffolding subunit CCDC22)
- CCKAR (cholecystokinin A receptor)
- CCL25 (C-C motif chemokine ligand 25)
- CCL5 (C-C motif chemokine ligand 5)
- CCR9 (C-C motif chemokine receptor 9)
- CD81 (CD81 molecule)
- CDC20 (cell division cycle 20)
- CDC40 (cell division cycle 40)
- CDHR1 (cadherin related family member 1)
- CENPI (centromere protein I)
- CEP76 (centrosomal protein 76)
- CFH (complement factor H)
- CGGBP1 (CGG triplet repeat binding protein 1)
- CHKB (choline kinase beta)
- CHMP1B (charged multivesicular body protein 1B)
- CIZ1 (CDKN1A interacting zinc finger protein 1)
- CLN3 (CLN3 lysosomal/endosomal transmembrane protein, battenin)
- CLTA (clathrin light chain A)
- CNPY2 (canopy FGF signaling regulator 2)
- CR2 (complement C3d receptor 2)
- CRB1 (crumbs cell polarity complex component 1)
- CRBN (cereblon)
- CREB1 (cAMP responsive element binding protein 1)
- CYLD (CYLD lysine 63 deubiquitinase)
- DAZAP2 (DAZ associated protein 2)
- DDX60 (DExD/H-box helicase 60)
- DEFB1 (defensin beta 1)
- DGKG (diacylglycerol kinase gamma)
- DICER1 (dicer 1, ribonuclease III)
- DNAJC9 (DnaJ heat shock protein family (Hsp40) member C9)
- DPM2 (dolichyl-phosphate mannosyltransferase subunit 2, regulatory)
- ECHDC1 (ethylmalonyl-CoA decarboxylase 1)
- EHMT1 (euchromatic histone lysine methyltransferase 1)
- ELAVL1 (ELAV like RNA binding protein 1)
- ENDOU (endonuclease, poly(U) specific)
- EP300 (EP300 lysine acetyltransferase)
- EPHA7 (EPH receptor A7)
- ERAP1 (endoplasmic reticulum aminopeptidase 1)
- ERGIC3 (ERGIC and golgi 3)
- ERLIN1 (ER lipid raft associated 1)
- ESR1 (estrogen receptor 1)
- FDFT1 (farnesyl-diphosphate farnesyltransferase 1)
- GABRB3 (gamma-aminobutyric acid type A receptor subunit beta3)
- GPRASP3 (G protein-coupled receptor associated sorting protein family member 3)
- GYS1 (glycogen synthase 1)
- HDAC6 (histone deacetylase 6)
- HDC (histidine decarboxylase)
- HEMK1 (HemK methyltransferase 1, mitochondrial release factors N(5)-glutamine)
- HIF1A (hypoxia inducible factor 1 subunit alpha)
- HNRNPAB (heterogeneous nuclear ribonucleoprotein A/B)
- HNRNPM (heterogeneous nuclear ribonucleoprotein M)
- HSP90B1 (heat shock protein 90 beta family member 1)
- HSPA13 (heat shock protein family A (Hsp70) member 13)
- HSPH1 (heat shock protein family H (Hsp110) member 1)
- IGHM (immunoglobulin heavy constant mu)
- JPT2 (Jupiter microtubule associated homolog 2)
- KHDRBS3 (KH RNA binding domain containing, signal transduction associated 3)
- KPNA6 (karyopherin subunit alpha 6)
- KPNB1 (karyopherin subunit beta 1)
- LDLR (low density lipoprotein receptor)
- LOXL1 (lysyl oxidase like 1)
- MELK (maternal embryonic leucine zipper kinase)
- NMT1 (N-myristoyltransferase 1)
- NOTCH1 (notch receptor 1)
- NPAT (nuclear protein, coactivator of histone transcription)
- NPR2 (natriuretic peptide receptor 2)
- NR0B2 (nuclear receptor subfamily 0 group B member 2)
- PACRG (parkin coregulated)
- PKP3 (plakophilin 3)
- PODNL1 (podocan like 1)
- PTK2B (protein tyrosine kinase 2 beta)
- RAC2 (Rac family small GTPase 2)
- RAD50 (RAD50 double strand break repair protein)
- REEP5 (receptor accessory protein 5)
- RFC2 (replication factor C subunit 2)
- RHOV (ras homolog family member V)
- SH3BP5 (SH3 domain binding protein 5)
- SLC27A3 (solute carrier family 27 member 3)
- SPACA9 (sperm acrosome associated 9)
- SPICE1 (spindle and centriole associated protein 1)
- SYNGR3 (synaptogyrin 3)
- TAF1A (TATA-box binding protein associated factor, RNA polymerase I subunit A)
- TMEM258 (transmembrane protein 258)
- USP14 (ubiquitin specific peptidase 14)
- UTP14A (UTP14A small subunit processome component)
- ZNF223 (zinc finger protein 223)
- ZNF365 (zinc finger protein 365)

Down-regulated or lower (38):
- ADGRG1 (adhesion G protein-coupled receptor G1)
- AKR7A2 (aldo-keto reductase family 7 member A2)
- ALDOB (aldolase, fructose-bisphosphate B)
- APRT (adenine phosphoribosyltransferase)
- ATP2A3 (ATPase sarcoplasmic/endoplasmic reticulum Ca2+ transporting 3)
- BRAP (BRCA1 associated protein)
- CAPNS1 (calpain small subunit 1)
- CCDC33 (coiled-coil domain containing 33)
- COCH (cochlin)
- COL4A3 (collagen type IV alpha 3 chain)
- COPS8 (COP9 signalosome subunit 8)
- CPA2 (carboxypeptidase A2)
- CSGALNACT2 (chondroitin sulfate N-acetylgalactosaminyltransferase 2)
- DBP (D-box binding PAR bZIP transcription factor)
- DECR2 (2,4-dienoyl-CoA reductase 2)
- ETF1 (eukaryotic translation termination factor 1)
- FBRS (fibrosin)
- HAUS7 (HAUS augmin like complex subunit 7)
- HLA-DRA (major histocompatibility complex, class II, DR alpha)
- HUNK (hormonally up-regulated Neu-associated kinase)
- HUS1 (HUS1 checkpoint clamp component)
- IER3IP1 (immediate early response 3 interacting protein 1)
- IFT81 (intraflagellar transport 81)
- IGHM (immunoglobulin heavy constant mu)
- IL1R1 (interleukin 1 receptor type 1)
- IL6ST (interleukin 6 cytokine family signal transducer)
- ITPR1 (inositol 1,4,5-trisphosphate receptor type 1)
- KAZALD1 (Kazal type serine peptidase inhibitor domain 1)
- KIAA0509
- MICALL1 (MICAL like 1)
- NRP1 (neuropilin 1)
- NRXN2 (neurexin 2)
- PRAMEF11 (PRAME family member 11)
- PSG6 (pregnancy specific beta-1-glycoprotein 6)
- SYNRG (synergin gamma)
- TCF12 (transcription factor 12)
- TMCO1 (transmembrane and coiled-coil domains 1)
- ZNF132 (zinc finger protein 132)
